Organism: Homo sapiens
Source: Harmonizome dataset LINCS L1000 CMAP Signatures of Differentially Expressed Genes for Small Molecules
Set type: small molecule perturbation
Association: gene-small molecule associations by differential expression of gene following small molecule perturbation
Measurement: gene expression by L1000 assay

Increased expression (143):
- 1060P11.3
- ADM (adrenomedullin)
- APOC1 (apolipoprotein C1)
- AQP9 (aquaporin 9)
- ARC (activity regulated cytoskeleton associated protein)
- ARID4B (AT-rich interaction domain 4B)
- ASPN (asporin)
- ATF3 (activating transcription factor 3)
- AZGP1 (alpha-2-glycoprotein 1, zinc-binding)
- BAG3 (BAG cochaperone 3)
- BCL6 (BCL6 transcription repressor)
- BRD2 (bromodomain containing 2)
- BTG2 (BTG anti-proliferation factor 2)
- C5AR1 (complement C5a receptor 1)
- CA2 (carbonic anhydrase 2)
- CCNL1 (cyclin L1)
- CD55 (CD55 molecule (Cromer blood group))
- CDKN1A (cyclin dependent kinase inhibitor 1A)
- CEBPB (CCAAT enhancer binding protein beta)
- CHIC2 (cysteine rich hydrophobic domain 2)
- CHORDC1 (cysteine and histidine rich domain containing 1)
- CKS2 (CDC28 protein kinase regulatory subunit 2)
- CLC (Charcot-Leyden crystal galectin)
- CLDN3 (claudin 3)
- CLDN4 (claudin 4)
- CST6 (cystatin E/M)
- CXCL8 (C-X-C motif chemokine ligand 8)
- CYBB (cytochrome b-245 beta chain)
- DCN (decorin)
- DDIT3 (DNA damage inducible transcript 3)
- DDIT4 (DNA damage inducible transcript 4)
- DENND1B (DENN domain containing 1B)
- DNAJA1 (DnaJ heat shock protein family (Hsp40) member A1)
- DNAJB1 (DnaJ heat shock protein family (Hsp40) member B1)
- DNAJB4 (DnaJ heat shock protein family (Hsp40) member B4)
- DNAJB9 (DnaJ heat shock protein family (Hsp40) member B9)
- DSP (desmoplakin)
- DUSP1 (dual specificity phosphatase 1)
- DUSP2 (dual specificity phosphatase 2)
- DUSP5 (dual specificity phosphatase 5)
- DUSP6 (dual specificity phosphatase 6)
- EDN1 (endothelin 1)
- EGR1 (early growth response 1)
- EGR2 (early growth response 2)
- EGR3 (early growth response 3)
- EPHA2 (EPH receptor A2)
- ETS1 (ETS proto-oncogene 1, transcription factor)
- FCER1A (Fc epsilon receptor Ia)
- FCN1 (ficolin 1)
- FGL2 (fibrinogen like 2)
- FOS (Fos proto-oncogene, AP-1 transcription factor subunit)
- FOSB (FosB proto-oncogene, AP-1 transcription factor subunit)
- FRS2 (fibroblast growth factor receptor substrate 2)
- GADD45A (growth arrest and DNA damage inducible alpha)
- GADD45B (growth arrest and DNA damage inducible beta)
- GALNT3 (polypeptide N-acetylgalactosaminyltransferase 3)
- GATA2 (GATA binding protein 2)
- GDF15 (growth differentiation factor 15)
- GEM (GTP binding protein overexpressed in skeletal muscle)
- H2AC8 (H2A clustered histone 8)
- H2BC8 (H2B clustered histone 8)
- HBEGF (heparin binding EGF like growth factor)
- HERPUD1 (homocysteine inducible ER protein with ubiquitin like domain 1)
- HES1 (hes family bHLH transcription factor 1)
- HLA-DQA1 (major histocompatibility complex, class II, DQ alpha 1)
- HLA-DQB1 (major histocompatibility complex, class II, DQ beta 1)
- HMGCS1 (3-hydroxy-3-methylglutaryl-CoA synthase 1)
- HMOX1 (heme oxygenase 1)
- HSP90AB1 (heat shock protein 90 alpha family class B member 1)
- HSPA1A (heat shock protein family A (Hsp70) member 1A)
- HSPA6 (heat shock protein family A (Hsp70) member 6)
- HSPB1 (heat shock protein family B (small) member 1)
- HSPD1 (heat shock protein family D (Hsp60) member 1)
- HSPH1 (heat shock protein family H (Hsp110) member 1)
- ID1 (inhibitor of DNA binding 1)
- ID2 (inhibitor of DNA binding 2)
- ID4 (inhibitor of DNA binding 4)
- IER2 (immediate early response 2)
- IER5 (immediate early response 5)
- IFRD1 (interferon related developmental regulator 1)
- INHBA (inhibin subunit beta A)
- JUN (Jun proto-oncogene, AP-1 transcription factor subunit)
- JUNB (JunB proto-oncogene, AP-1 transcription factor subunit)
- KCTD12 (potassium channel tetramerization domain containing 12)
- KLF10 (KLF transcription factor 10)
- KLF4 (KLF transcription factor 4)
- KLF6 (KLF transcription factor 6)
- KLK10 (kallikrein related peptidase 10)
- LOC100505650
- LST1 (leukocyte specific transcript 1)
- MAFB (MAF bZIP transcription factor B)
- MAFF (MAF bZIP transcription factor F)
- MBNL2 (muscleblind like splicing regulator 2)
- MCL1 (MCL1 apoptosis regulator, BCL2 family member)
- MMP9 (matrix metallopeptidase 9)
- MNDA (myeloid cell nuclear differentiation antigen)
- MYC (MYC proto-oncogene, bHLH transcription factor)
- NAMPT (nicotinamide phosphoribosyltransferase)
- NFIL3 (nuclear factor, interleukin 3 regulated)
- NR4A1 (nuclear receptor subfamily 4 group A member 1)
- NR4A2 (nuclear receptor subfamily 4 group A member 2)
- NR4A3 (nuclear receptor subfamily 4 group A member 3)
- ODC1 (ornithine decarboxylase 1)
- PDGFA (platelet derived growth factor subunit A)
- PDLIM5 (PDZ and LIM domain 5)
- PELI1 (pellino E3 ubiquitin protein ligase 1)
- PFKFB3 (6-phosphofructo-2-kinase/fructose-2,6-biphosphatase 3)
- PLAUR (plasminogen activator, urokinase receptor)
- PLIN2 (perilipin 2)
- PLK2 (polo like kinase 2)
- PMAIP1 (phorbol-12-myristate-13-acetate-induced protein 1)
- PPBP (pro-platelet basic protein)
- PPP1R15A (protein phosphatase 1 regulatory subunit 15A)
- PRSS8 (serine protease 8)
- RBBP6 (RB binding protein 6, ubiquitin ligase)
- RGS1 (regulator of G protein signaling 1)
- RGS16 (regulator of G protein signaling 16)
- RGS2 (regulator of G protein signaling 2)
- RHOB (ras homolog family member B)
- SAT1 (spermidine/spermine N1-acetyltransferase 1)
- SERPINA1 (serpin family A member 1)
- SERPINH1 (serpin family H member 1)
- SGK1 (serum/glucocorticoid regulated kinase 1)
- SIK1 (salt inducible kinase 1)
- SLC16A1 (solute carrier family 16 member 1)
- SLC2A3 (solute carrier family 2 member 3)
- SLC5A6 (solute carrier family 5 member 6)
- SLCO4A1 (solute carrier organic anion transporter family member 4A1)
- SOX4 (SRY-box transcription factor 4)
- TACSTD2 (tumor associated calcium signal transducer 2)
- TENT5C (terminal nucleotidyltransferase 5C)
- TGM2 (transglutaminase 2)
- THBD (thrombomodulin)
- TLR4 (toll like receptor 4)
- TMEM158 (transmembrane protein 158)
- TNFSF10 (TNF superfamily member 10)
- TRIB1 (tribbles pseudokinase 1)
- TSC22D2 (TSC22 domain family member 2)
- VCAN (versican)
- ZFP36 (ZFP36 zinc finger CCCH-type)
- ZNF165 (zinc finger protein 165)
- ZNF274 (zinc finger protein 274)
- ZNF331 (zinc finger protein 331)

Decreased expression (50):
AKR1B10, ALDH3A1, APEX1, ARHGEF40, ASPH, B3GNT1, C14orf132, CA12, CAPN3, CBR3, CDC20, CEACAM6, COX11, CXCL5, CYP4B1, DBT, DHRS1, DPYSL2, DUSP3, ERBB2, F13A1, GOLGA8A, GOLGA8B, HOXB7, HOXC6,
KLHL9, LGALS3BP, LOC100272216, LPCAT1, LUC7L3, MAP1B, METTL3, MYO5C, NAV2, NPTX1, NQO1, PEX11B, PFN2, PITX1, PRR11, PRUNE2, RRAGD, SEPTIN10, SEPTIN6, SERPINE2, SORBS3, SPRR1A, TBCD, UCHL1, ZW10

Gene set: BRD-K03857568_1-Methyl-3-nitro-4-p-tolylsulfanyl-1H-quinolin-2-one BRD-K03857568_HA1E_6.0_h_10.0_um
